Organism: Homo sapiens
Source: Enrichr library LINCS L1000 Chem Pert
Set type: genes differentially expressed after treatment with a drug or compound
Resource: https://clue.io/

Up-regulated or higher (19):
- RREB1 (ras responsive element binding protein 1)
- TMEM109 (transmembrane protein 109)
- WSB2 (WD repeat and SOCS box containing 2)
- ZNF512B (zinc finger protein 512B)
- TNFAIP8 (TNF alpha induced protein 8)
- PPIA (peptidylprolyl isomerase A)
- MEAK7 (MTOR associated protein MEAK7)
- WNT7A (Wnt family member 7A)
- PKLR (pyruvate kinase L/R)
- DDX19A (DEAD-box helicase 19A)
- PPFIBP2 (PPFIB scaffold protein 2)
- RPA1 (replication protein A1)
- CACNA1I (calcium voltage-gated channel subunit alpha1 I)
- LMX1B (LIM homeobox transcription factor 1 beta)
- KIAA0509
- CD7 (CD7 molecule)
- AVEN (apoptosis and caspase activation inhibitor)
- ITSN2 (intersectin 2)
- KDM3A (lysine demethylase 3A)

Down-regulated or lower (7):
ALPL, CCKBR, ASGR2, ESR1, KCNK5, CPNE3, ATP6V0A1

Gene list: CPC005 MCF7 6H-dihydroptaeroxylin-10.0
